# BRD-A51777634_-666_A375_6.0_h_10.0_um

Organism: Homo sapiens
Source: Harmonizome dataset LINCS L1000 CMAP Signatures of Differentially Expressed Genes for Small Molecules
Set type: small molecule perturbation
Association: gene-small molecule associations by differential expression of gene following small molecule perturbation
Measurement: gene expression by L1000 assay

Increased expression (107):
BNIP3L, FABP7, FOS, FGFR3, FHL2, RBP4, VLDLR, DPYSL4, RIOK3, DDIT3, ACKR3, DUSP5, ATF3, IER3, BNIP3, GADD45A, ISG20, ZFP36, GSE1, PMAIP1, EGR3, KLF10, GBE1, DKK3, MME,
HILPDA, CDKN1A, FOLR1, ALDH2, CTH, EFHD1, LOX, CHAC1, ATF4, XIST, DEPP1, JUNB, CCN2, SULF1, ENO1, GLRX, KLF4, NR4A1, VEGFA, COXFA4L2, BHLHE40, MTHFD2, HK2, STC1, FAM162A,
RAPGEF5, XBP1, CD55, NFIL3, DUSP1, PGK1, HSD11B1, SLC2A3, CELF2, P4HA1, TXNIP, VTCN1, JUN, HBEGF, PSAT1, AK4, JAG1, PPFIA4, WIF1, SERTAD2, SPAG4, G0S2, MYC, HMOX1, ETS1,
PFKFB3, CCN1, TF, CEBPB, ALDOC, BTG2, P4HA2, DDIT4, MZB1, BTG1, IGFBP3, ARHGEF2, MT1M, NR4A2, MAFF, RCAN1, TFF3, RNMT, STC2, PDGFA, DNAJB2, NR4A3, EGLN3, INHBA, PDK1,
EGR1, ADM, MMP12, SIK1, 1060P11.3, IER2, INHBE

Decreased expression (39):
- ARL6IP5 (ARF like GTPase 6 interacting protein 5)
- ATP1A1 (ATPase Na+/K+ transporting subunit alpha 1)
- ATP5F1D (ATP synthase F1 subunit delta)
- AURKA (aurora kinase A)
- AURKAIP1 (aurora kinase A interacting protein 1)
- B3GNT1
- BMI1 (BMI1 proto-oncogene, polycomb ring finger)
- CA12 (carbonic anhydrase 12)
- CCNA2 (cyclin A2)
- CCNB1 (cyclin B1)
- CDKN3 (cyclin dependent kinase inhibitor 3)
- CEMIP2 (cell migration inducing hyaluronidase 2)
- CENPA (centromere protein A)
- CYC1 (cytochrome c1)
- DAG1 (dystroglycan 1)
- DLGAP5 (DLG associated protein 5)
- EMP3 (epithelial membrane protein 3 (MAM blood group))
- EXOSC4 (exosome component 4)
- GAS2L1 (growth arrest specific 2 like 1)
- H2BC5 (H2B clustered histone 5)
- HSPA1A (heat shock protein family A (Hsp70) member 1A)
- JADE2 (jade family PHD finger 2)
- KIF20A (kinesin family member 20A)
- KPNA2 (karyopherin subunit alpha 2)
- MAF (MAF bZIP transcription factor)
- MOK (MOK protein kinase)
- NETO2 (neuropilin and tolloid like 2)
- NUP62 (nucleoporin 62)
- PBK (PDZ binding kinase)
- PLK1 (polo like kinase 1)
- PON2 (paraoxonase 2)
- PTTG1 (PTTG1 regulator of sister chromatid separation, securin)
- S100A10 (S100 calcium binding protein A10)
- STUB1 (STIP1 homology and U-box containing protein 1)
- TBC1D8 (TBC1 domain family member 8)
- TIPARP (TCDD inducible poly(ADP-ribose) polymerase)
- TOP2A (DNA topoisomerase II alpha)
- TRAPPC3 (trafficking protein particle complex subunit 3)
- UBE2S (ubiquitin conjugating enzyme E2 S)
